# GSE189789 0 V 1 ORIDONIN HUMAN

Organism: Homo sapiens
Source: Enrichr library RummaGEO DrugPerturbations 2025
Set type: genes differentially expressed after treatment with a drug or compound
Resource: https://rummageo.com/

Up-regulated or higher (1399):
AAMDC, AAMP, ABCA7, ABHD11, ABHD12, ABHD14B, ABHD17A, ABTB2, ACAA1, ACAD10, ACADVL, ACD, ACTR3B, ACY1, ACYP2, ADA, ADAM15, ADAM23, ADAMTSL4, ADCK1, ADGRB1, ADGRG5, ADH7, ADHFE1, ADIRF,
ADRA1D, AEN, AGA, AGBL4, AGBL5, AGTR2, AHSA1, AIF1L, AK1, AK3, AKAP6, AKAP8L, AKIP1, AKR1A1, AKR7A2, ALDH1A3, ALDH3B1, ALDH5A1, ALG1, ALG3, ALG5, ALKBH6, ALOX5, ALOXE3, ALX1,
AMBN, AMIGO2, ANAPC13, ANAPC5, ANGPTL4, ANKRD1, ANKZF1, ANOS1, ANTKMT, ANXA4, AP1S1, APBB3, APH1B, APLP1, APLP2, APOBEC3C, APOBEC3F, APOD, APRT, AQP8, AQP9, ARHGAP15, ARHGAP22, ARHGAP27, ARHGEF3,
ARMH1, ARPC5L, ARSA, ASTN2, ATG13, ATIC, ATOH8, ATOX1, ATP5F1D, ATP5IF1, ATP5MC1, ATP5MF, ATP5MG, ATP5MJ, ATP5PB, ATP5PD, ATP5PO, ATP6AP2, ATP6V0A1, ATP6V0E1, ATP6V1E1, ATP6V1G1, ATP6V1H, ATRAID, AUP1,
B4GAT1, BAALC, BABAM2, BAD, BAG1, BAG3, BAIAP2L1, BAMBI, BBC3, BBLN, BBS1, BCAP31, BCAS3, BCDIN3D, BCL2L1, BCL2L11, BCL7C, BEND2, BEX3, BIN3, BLCAP, BLOC1S4, BLVRB, BMF, BMP10,
BMP15, BMX, BOLA2-SMG1P6, BOLA2B, BOLA3, BRDT, BRF2, BRK1, BRSK1, BSDC1, BSG, BTBD6, BTG2, BTLA, BTN3A3, BUD23, C14orf119, C15orf61, C17orf114, C18orf32, C1orf122, C1orf35, C1orf54, C1QBP, C2orf78,
C3, C3orf85, C6orf47, CA6, CABYR, CADPS, CALCA, CALCOCO1, CAPN3, CARD16, CARNS1, CBLN3, CBY2, CC2D1B, CCDC127, CCDC148, CCDC172, CCDC24, CCDC3, CCDC71L, CCDC74B, CCDC85B, CCDC90B, CCDC92B, CCND1,
CCND2, CCNDBP1, CCNQ, CCR9, CCS, CD2, CD2BP2, CD63, CD68, CD86, CD9, CDC16, CDC37L1, CDC42BPG, CDH17, CDK5RAP3, CDPF1, CEBPB, CELF6, CERS6, CES2, CES4A, CFAP36, CFAP68, CFAP70,
CFAP90, CFAP91, CFAP92, CFAP95, CHCHD10, CHCHD2, CHCT1, CHEK2, CHIC2, CHID1, CHKB, CHMP2A, CHMP4B, CHMP4C, CHORDC1, CHRNE, CHST2, CIRBP, CIRSR, CISD1, CITED2, CITED4, CLBA1, CLCA2, CLCF1,
CLDN15, CLTA, CLTB, CLU, CMAS, CMBL, CMC1, CMC4, CMTM7, CNDP2, CNTNAP3B, COA3, COG1, COG4, COL13A1, COL21A1, COL25A1, COL26A1, COL2A1, COL4A6, COL6A6, COL7A1, COMMD1, COMMD3, COMMD6,
COMMD9, COMTD1, COPRS, COPS9, COPZ2, COQ6, COQ8A, COX14, COX5A, COX5B, COX6B1, COX6C, COX7A2, COX7B, COXFA4, CPA4, CPE, CPNE4, CPT1B, CRABP2, CRACDL, CREB3L4, CREG1, CRH, CRLF1,
CRTAC1, CRY2, CRYBB1, CRYL1, CRYZL1, CSNK2B, CST3, CSTA, CSTB, CTF1, CTNNA2, CTSA, CTSB, CTSF, CTU1, CTXN1, CUEDC2, CUTA, CUX2, CX3CL1, CXCL17, CXCR2, CYB561A3, CYB5D2, CYB5R1,
CYFIP2, CYP1A1, CYP2C19, CYP2C9, CYP2E1, CYP4F11, CYSLTR2, CYSRT1, CYSTM1, CYTH2, DACH2, DACT3, DAD1, DCAF11, DCANP1, DCP1B, DDB2, DDC, DDOST, DDRGK1, DDX24, DDX4, DEXI, DGAT1, DGKA,
DGKB, DGKK, DGLUCY, DGUOK, DHRS1, DHRS4, DHRS4L2, DHRS7, DHRS7B, DIABLO, DISP1, DKK1, DLK2, DMAC1, DMKN, DNAH8, DNAJB1, DNAJC1, DNAJC4, DNASE1L1, DNASE2, DNER, DNLZ, DORIP1, DPM3,
DPYS, DRAP1, DRD2, DSPP, DTD1, DTNA, DTNB, DTX1, DUSP4, EAPP, EBI3, ECH1, ECM1, EEF2KMT, EFCAB8, EFHC1, EHF, EI24, EIF2B4, EIF3K, ELFN1, ELFN2, ELL3, ELOB, ELOC,
EMC3, EMC6, EMC7, EML6, ENDOG, ENHO, EPHA10, EPHA6, EPHX1, EPS8L2, EPYC, ERVFRD-1, ESM1, ETF1, ETFB, ETNK2, ETV7, EVA1B, EXOSC1, F11R, FADD, FAM110A, FAM110B, FAM120AOS, FAM149A,
FAM162A, FAM174C, FAM228B, FAM89B, FASN, FBXL15, FBXO15, FBXO17, FBXO22, FBXO32, FBXO44, FBXW4, FDPS, FDXR, FGB, FGFBP1, FGR, FHIP1B, FHL2, FIBP, FIG4, FJX1, FKBP10, FKBP1A, FKBP2,
FKBP4, FLAD1, FLRT2, FN1, FNDC10, FNDC4, FOXC2, FOXD1, FOXL1, FOXN4, FRAT2, FRG1, FTH1, FTL, FTSJ1, FTSJ3, FUCA1, FXYD5, FYB1, G6PC3, GAA, GABARAP, GABARAPL2, GADD45A, GADD45GIP1,
GALE, GALP, GALT, GAMT, GAP43, GATD3, GBA1, GCHFR, GDF15, GDNF, GFER, GFPT2, GFRA2, GFUS, GJC3, GKN1, GLMP, GLOD4, GLRA2, GLS2, GLT8D1, GLTP, GLYAT, GM2A, GNAS,
GNL1, GNPTG, GOLGA6C, GPHRA, GPR137B, GPR137C, GPR158, GPR35, GPS2, GPX1, GREB1, GRIPAP1, GRM1, GRM5, GRN, GSN, GSTA4, GSTK1, GSTM2, GSTO1, GSTP1, GSTT2B, GSTZ1, GTF2H5, GTF3A,
GTF3C6, GZMH, H1-2, H2AC4, H2AC6, H2AJ, H2BC11, H2BC12, H2BC4, H2BC5, H3C7, H4C15, HADHA, HADHB, HAPLN3, HARS1, HBEGF, HCFC1R1, HCK, HCN2, HEBP2, HEMK1, HES4, HEXA, HEXB,
HHIP, HIBADH, HINT2, HLA-B, HLA-C, HM13, HMGA1, HMGCL, HNRNPL, HOMER3, HOXA10, HOXB2, HOXB4, HOXB6, HPS1, HPS6, HPSE2, HRAS, HS6ST2, HSD11B1L, HSD17B14, HSDL2, HSPA6, HSPB1, HSPB7,
HSPB8, HTR2C, HTR7, HTRA1, HYI, HYPK, IAH1, ICAM4, ID1, ID2, ID3, IDS, IDUA, IER5, IER5L, IFI27L1, IFI27L2, IFI30, IFI6, IFIT1B, IFITM10, IFNGR2, IFT20, IFT27, IFT43,
IGFBP2, IGFBP6, IGFBP7, IL13RA2, IL18RAP, ILDR2, IMMP2L, IMPDH2, INAFM1, INAFM2, INKA2, INO80B, INPP5A, INSYN2A, IP6K2, IPO13, IRF3, IRF8, IRS2, IRX2, ISCA2, ISCU, ITGA3, ITGB6, ITM2B,
ITM2C, ITPA, JPH4, JUND, JUP, KAT14, KBTBD12, KCNAB2, KCNC4, KCNH6, KCNIP4, KCNN4, KCNS3, KCTD2, KIF1A, KIF26B, KIFC2, KLC3, KLF14, KLHDC2, KLHDC9, KPLCE, KPNA7, KREMEN2, KRT10,
KRT17, KRT18, KRT19, KRT20, KRT81, KRTAP1-5, KRTAP2-3, KRTAP4-1, KRTCAP2, KYNU, LAGE3, LAMP1, LAMTOR2, LAMTOR4, LAMTOR5, LAP3, LAS1L, LBHD1, LCE1B, LCE1F, LCMT1, LCN10, LDOC1, LENG1, LGALS3,
LHFPL3, LIAT1, LIF, LIPF, LMF1, LMO1, LOC102724023, LPAR5, LRATD1, LRPAP1, LRRC4, LRRC73, LRRTM3, LSM1, LY96, LYNX1, LYPD1, LYPLA2, LYRM9, LYZL2, LZTS1, MACIR, MACO1, MACROH2A1, MAF1,
MAJIN, MALL, MALSU1, MAN2B1, MAN2B2, MANBA, MAOB, MAP1LC3A, MAP1LC3B, MAP1LC3BP1, MAP2K3, MAP2K5, MAPK11, MARCHF2, MARCKSL1, MCAT, MCEE, MCOLN1, MCRIP2, MDH1, MDM2, MEA1, MEAF6, MECR, METTL17,
METTL26, METTL5, MICA, MICOS13, MIEF2, MIEN1, MIF4GD, MIMS2, MLC1, MLPH, MMAB, MMP2, MMP24OS, MMP3, MORN4, MPC1, MPC1L, MPC2, MPLKIP, MRGPRE, MRO, MRPL17, MRPL21, MRPL24, MRPL30,
MRPL37, MRPL40, MRPL41, MRPL47, MRPL49, MRPL51, MRPL53, MRPS11, MRPS18C, MRPS21, MRPS23, MRPS34, MRPS6, MSANTD2, MSRA, MSRB2, MT1E, MT1X, MT2A, MTHFSD, MTIF3, MTMR11, MTX1, MUC15, MUC3B,
MUC4, MUL1, MXI1, MXRA7, MYCBP, MYH16, MYH2, MYL12A, MYL12B, MYL5, MYO15A, MYO1D, MYO3B, NAA10, NAA38, NAA80, NAB2, NADSYN1, NAGK, NAGLU, NAPRT, NAT14, NBDY, NCBP2AS2, NDN,
NDRG3, NDUFA13, NDUFA2, NDUFA3, NDUFA6, NDUFA8, NDUFA9, NDUFAB1, NDUFAF1, NDUFAF8, NDUFB1, NDUFB10, NDUFB11, NDUFB2, NDUFB5, NDUFB8, NDUFB9, NDUFC1, NDUFC2, NDUFS3, NDUFS5, NDUFS6, NDUFV3, NEB, NEBL,
NECTIN4, NEFL, NELFE, NENF, NFKBIE, NFS1, NFU1, NGDN, NGRN, NIPAL2, NIPSNAP1, NIT2, NKAIN1, NLRP2B, NME1, NME1-NME2, NMRAL1, NMRK1, NOG, NOP10, NOXA1, NPAS1, NPC2, NPIPB15, NPPC,
NPRL2, NPTXR, NR1H4, NR2F6, NRBP1, NRG1, NRXN3, NSG2, NSMCE1, NSUN6, NT5C, NTAN1, NTMT1, NTMT2, NTN1, NTN5, NTPCR, NTSR2, NUB1, NUDCD3, NUDT14, NUP210L, NUTM1, NWD2, NXF2,
NXF2B, OCEL1, OOEP, OPRL1, OPTN, ORAI3, ORMDL2, ORMDL3, OS9, OST4, OTOA, OVCA2, OXLD1, P4HTM, PAAF1, PARD6B, PARD6G, PARL, PAX5, PBXIP1, PCDH10, PCLO, PCNA, PCSK2, PCYOX1L,
PDCD2, PDCD5, PDE4C, PDE6D, PDGFA, PDK2, PDXK, PDXP, PEF1, PEMT, PET100, PEX10, PEX11B, PEX39, PGP, PHACTR3, PHF1, PHF23, PHLDA3, PHPT1, PHYH, PHYHIPL, PICK1, PIGP, PIGT,
PIGV, PIGY, PIH1D1, PIK3C2G, PIK3IP1, PIK3R5, PIK3R6, PINK1, PIP4K2C, PIP4P1, PITHD1, PKD2L1, PKM, PLA2G12B, PLA2G4C, PLA2G4F, PLA2G6, PLCD1, PLEKHA6, PLIN2, PLK3, PLPP1, PLPP5, PLTP, PLXNA2,
PMEPA1, PMVK, PNKD, PNKP, PNMA3, PNPLA4, PNPLA7, PNPO, PNRC1, PODXL2, POLD4, POLDIP2, POLR2L, POLR3GL, POMZP3, POP5, PPIA, PPM1D, PPOX, PPP1R11, PPP1R3F, PPP1R7, PRADC1, PRAF2, PRAG1,
PRDX4, PRDX5, PREB, PRELID1, PRKAG1, PRKAR1B, PRKCA, PRKCD, PRKRIP1, PRNP, PROCR, PROM1, PRR13, PRR7, PRSS22, PSD4, PSG5, PSMA6, PSMD4, PSME2, PSME3IP1, PTGR3, PTP4A3, PTPMT1, PTPN20,
PTPN5, PTPRE, PTPRN, PTPRT, PTPRU, PTRH1, PTRH2, PUSL1, PXT1, PYGL, PYURF, PZP, R3HDM4, RAB11FIP4, RAB40B, RAB5IF, RABL2A, RAET1G, RAP2B, RAPSN, RARS1, RBKS, RBP1, RBX1, RDH10,
RDH16, RDH5, REEP5, REEP6, RENBP, RER1, RETREG2, RETREG3, RETSAT, RFX6, RGL2, RGS3, RGS5, RGS6, RHBDD2, RIMS4, RIN1, RIPK2, RMDN2, RNASEK, RNASET2, RNF114, RNF128, RNF135, RNF138,
RNF167, RNF181, RNF185, RNF187, RNF19B, RNF214, RNF215, RNF5, RNF7, ROMO1, RPL17-C18orf32, RPL26L1, RPN2, RPS26, RPS27L, RRAGA, RRAS, RRH, RRP1B, RRP36, RSAD2, RTF2, RTL5, RTN2, RTRAF,
RUFY1, RUFY4, RXRB, RYR1, RYR2, S100A11, S100A13, S100A6, SAC3D1, SACK1H, SAMD1, SAMD11, SAMD3, SAP18, SARNP, SCAF1, SCAND1, SCCPDH, SCG3, SCG5, SCIN, SCN1A, SCO2, SCRN2, SDC4,
SDCCAG8, SDF2, SDHAF1, SDHAF2, SDHB, SDR39U1, SDSL, SEC11C, SEC14L2, SEC31B, SECISBP2, SELENOH, SELENOW, SERGEF, SERPINB2, SERPINB6, SERPINE2, SERPINF2, SERPINI1, SERTAD1, SERTAD3, SESN1, SETD6, SF3B5, SFTA2,
SFTPA2, SHARPIN, SHC1, SHISA4, SIAE, SIL1, SIRPA, SIRT5, SLC15A4, SLC16A2, SLC16A6, SLC20A1, SLC22A16, SLC22A17, SLC25A20, SLC25A26, SLC25A39, SLC2A8, SLC37A4, SLC38A5, SLC44A5, SLC45A2, SLC4A11, SLC50A1, SLC6A13,
SLC6A15, SLC6A4, SLC8A3, SLC9A1, SLIRP, SLX9, SMAD7, SMARCD3, SMIM26, SMIM29, SMIM3, SMIM35, SMOC1, SMPD1, SMPD2, SMPDL3B, SNAP91, SNAPC5, SNAPIN, SNF8, SNRPN, SNTA1, SNX1, SOD3, SOSTDC1,
SPACA9, SPATA20, SPINT1, SPMIP5, SPNS1, SPOCK3, SRD5A3, SRI, SRP14, SRPX2, SSBP1, SSR4, SSU72, ST14, STAMBP, STARD10, STEAP3, STK16, STK17A, STK33, STMN3, STN1, STX4, STXBP2, STXBP5L,
STYXL1, SUCLG1, SUGCT, SULF2, SUMF2, SURF1, SUSD2, SV2C, SVOP, SWI5, SWT1, SYCE1L, SYCP1, SYN1, SYNDIG1L, SYSRN, SYT9, TAC1, TACR1, TAF10, TAF6L, TAF7L, TAS2R1, TBC1D2, TBCK,
TBKBP1, TBL2, TBX4, TCEA2, TCEA3, TCEAL1, TCEAL4, TCEAL6, TCHH, TCTA, TCTN3, TDRD9, TENM1, TENT5A, TERF2IP, TES, TEX264, TFPI2, TGFB1, TGFBR3L, TGM2, TGM5, THEMIS, THNSL2, THSD1,
TIMM23, TIMM8B, TIMP1, TINF2, TIPE3, TK2, TKFC, TLCD1, TLCD5, TM7SF2, TMA7, TMBIM1, TMBIM4, TMCO1, TMEM128, TMEM132B, TMEM134, TMEM147, TMEM160, TMEM179B, TMEM187, TMEM191C, TMEM203, TMEM205, TMEM216,
TMEM219, TMEM243, TMEM256, TMEM42, TMEM45A, TMEM59, TMEM86A, TMEM8B, TMX2, TNFRSF10C, TNFSF8, TNFSF9, TNNT1, TOMM34, TOMM5, TOR3A, TP53I3, TP53INP1, TP53RK, TPGS1, TPM2, TPPP3, TPRG1L, TRAF3IP2, TRAF4,
TRAPPC12, TRAPPC14, TRAPPC2L, TRAPPC4, TRIAP1, TRIM35, TRIM38, TRIP10, TRNP1, TRPM6, TSC22D1, TSG101, TSGA10, TSKU, TSLIG3C, TSNAXIP1, TSPAN10, TSPAN11, TSPAN17, TSPAN3, TSPAN8, TSPYL2, TSR3, TTC1, TTC12,
TTLL9, TUFM, TUSC2, TUSC3, TXN2, TXNDC17, TXNL1, TXNL4A, UBE2F, UBE2Q1, UBE2Z, UBL5, UCHL1, UCHL3, UCMA, UFD1, UGT3A1, ULK3, UNC13A, UPK2, UQCC1, UQCC2, UQCC6, UQCR11, UQCRFS1,
UQCRQ, UROD, UXT, VAMP2, VAMP3, VCF2, VDAC2, VEGFC, VIPAS39, VMA22, VOPP1, VPS11, VPS25, VPS33B, VPS4A, VPS52, VSIG1, VSTM2L, VWCE, WASHC3, WBP2, WDR64, WDR77, WDR83, WHRN,
WIF1, WIPI2, WLS, WNK2, WNT11, WNT3A, WNT8B, XIRP1, XPC, XRCC4, YBEY, YBX3, YIPF2, YIPF3, YPEL3, ZBED5, ZBTB7C, ZCRB1, ZCWPW1, ZDHHC1, ZDHHC24, ZER1, ZFAND2B, ZFR2, ZMAT2,
ZMAT5, ZNF133, ZNF219, ZNF266, ZNF287, ZNF296, ZNF395, ZNF404, ZNF423, ZNF454, ZNF467, ZNF579, ZNF580, ZNF593, ZNF622, ZNF706, ZNF766, ZNF787, ZNF79, ZNF837, ZNF844, ZNHIT1, ZNHIT2, ZSWIM7

Down-regulated or lower (1680):
AARS1, AASS, ABAT, ABCC1, ABCC4, ABL1, ABR, ACACA, ACO1, ACSL4, ACTA2, ACTG1, ACTG2, ACTL6A, ACTN1, ACVRL1, ADAM12, ADAM17, ADAM19, ADAM9, ADAMTS1, ADAMTS15, ADAMTS19, ADAMTS5, ADAMTS6,
ADAMTS8, ADAR, ADARB1, ADCY7, ADCY8, ADGRA2, ADGRG6, ADIPOR2, ADM, ADM2, ADNP, ADNP2, ADORA2B, AFAP1, AGAP1, AGO2, AGPAT3, AGTR1, AHCYL1, AHNAK, AIFM2, AJUBA, AKAP13, AKIRIN2, AKNA,
AKR1B1, ALAS1, ALCAM, ALDH18A1, ALDH1L2, ALPK2, AMMECR1, AMOTL1, AMPD3, AMPH, ANGPT1, ANK2, ANKRD13A, ANKRD27, ANKRD28, ANKRD40, ANKRD44, ANKRD50, ANLN, ANO4, ANO6, ANP32B, ANP32E, ANPEP, ANTXR2,
ANXA5, ANXA6, AOPEP, AP2B1, APBB2, APMAP, APOBEC3B, APOL6, APOLD1, APP, APPL1, ARAP3, ARHGAP11A, ARHGAP11B, ARHGAP18, ARHGAP19, ARHGAP21, ARHGAP35, ARHGAP6, ARHGDIB, ARHGEF10, ARHGEF11, ARHGEF2, ARHGEF40, ARHGEF7,
ARID1B, ARID5B, ARL2BP, ARL6IP1, ARNT2, ARSJ, ARSK, ARTN, ASAP1, ASF1B, ASIC1, ASNS, ASPM, ASXL2, ATAD2, ATAD5, ATE1, ATF4, ATF7, ATF7IP, ATP11A, ATP11B, ATP11C, ATP1A2, ATP2A2,
ATP2B1, ATP8B1, ATP8B2, AURKA, AURKB, AUTS2, AXL, AZIN2, B4GALT5, BAHCC1, BARD1, BAZ1A, BAZ1B, BCAT1, BCL11B, BCL9, BFAR, BICC1, BIRC5, BIRC6, BLM, BLTP3A, BMAL2, BMP2K, BMPER,
BNC1, BNC2, BOC, BRCA1, BRCA2, BRD10, BRIP1, BRPF3, BTAF1, BTBD8, BTN3A1, BTN3A2, BUB1, BUB1B, BUB3, BUD13, C12orf43, C18orf54, C1orf21, C1QTNF2, C1QTNF5, C21orf58, C2CD2, C4orf17, C4orf46,
C5orf15, C5orf34, C8orf88, CACNA2D1, CALM3, CALR, CALU, CAMSAP1, CAND2, CARS1, CASP3, CASP6, CASP8, CASS4, CAVIN2, CBL, CBX1, CBX5, CCBE1, CCDC102B, CCDC15, CCDC18, CCDC80, CCDC81, CCDC88A,
CCL2, CCNA2, CCNB1, CCNB2, CCNE2, CCNF, CCNYL1, CCP110, CD274, CDC20, CDC25A, CDC25B, CDC25C, CDC42BPA, CDC42SE2, CDC45, CDC50B, CDC6, CDC7, CDCA2, CDCA3, CDCA4, CDCA5, CDCA7, CDCA7L,
CDCA8, CDH11, CDH4, CDK1, CDK15, CDK17, CDK2, CDK6, CDKL5, CDKN2C, CDKN3, CDR2, CDT1, CEBPG, CELF1, CELF2, CEMIP, CENPA, CENPE, CENPF, CENPH, CENPI, CENPK, CENPM, CENPN,
CENPO, CENPP, CENPQ, CENPU, CENPW, CEP128, CEP152, CEP250, CEP44, CEP55, CEP57, CEP78, CEP85, CEP97, CFAP126, CFH, CHAF1A, CHAF1B, CHD4, CHEK1, CHN1, CHRDL1, CHSY1, CHTOP, CIP2A,
CIPC, CKAP2, CKAP2L, CKAP4, CKAP5, CKS1B, CKS2, CLDND1, CLIC4, CLIP1, CLOCK, CLSPN, CLSTN1, CNKSR3, CNN1, CNN2, CNOT1, CNOT6L, CNOT9, CNTN3, CNTNAP1, COL11A1, COL12A1, COL16A1, COL1A1,
COL1A2, COL3A1, COL4A1, COL4A2, COL5A1, COL5A2, COL5A3, COL6A3, COL8A1, COLEC10, COLEC12, COLGALT1, COPA, COQ2, CORIN, CPAP, CPED1, CREB5, CRISPLD2, CRKL, CRYBG1, CS, CSDE1, CSE1L, CSGALNACT1,
CSNK1G1, CSNK1G3, CSPG4, CTAGE1, CTCF, CTDSP2, CTIF, CTNND1, CTSC, CXCL10, CXCL12, CXCL8, CYRIA, CYTH3, CYTL1, DAAM2, DAB2, DAND5, DBF4, DBF4B, DBR1, DCAF1, DCAF17, DCHS1, DCLK2,
DDHD1, DDIAS, DDR2, DDX11, DDX17, DDX56, DDX60, DDX60L, DEK, DELE1, DENND11, DENND1B, DENND2A, DENND4A, DENND5A, DENND5B, DEPDC1, DEPDC1B, DGKD, DHDDS, DHFR, DHTKD1, DHX15, DHX33, DHX34,
DHX9, DIAPH3, DIDO1, DIP2A, DIP2C, DIPK1A, DIS3L, DLG5, DLGAP5, DLST, DMXL1, DMXL2, DNAH5, DNAJC3, DNAJC9, DNMT1, DOCK1, DOCK10, DOCK11, DOCK4, DOCK9, DOP1B, DPP4, DPP9, DPY19L3,
DPYSL2, DPYSL3, DSCC1, DSN1, DTL, DTX4, DTYMK, DUT, DZIP3, E2F1, E2F3, E2F8, ECE1, ECPAS, ECT2, EDNRB, EEF1A1, EEF2, EEIG2, EFEMP1, EFR3A, EFS, EGR1, EHBP1, EHBP1L1,
EHD2, EHMT1, EIF2S3, EIF3E, EIF3L, EIF4B, EIF4EBP1, EIF4G1, EIF4G2, EIF4H, ELL2, ELOVL2, ELOVL5, EME1, EMILIN1, EML4, ENO1, ENPP1, ENPP2, ENTPD7, EPAS1, EPB41, EPB41L2, EPB41L3, EPG5,
EPHX4, EPN2, EPRS1, EPS8, EPX, ERAP1, ERAP2, ERCC4, ERCC6L, ERFE, ERICH5, ERLIN1, ERLN, ERO1A, ESCO2, ESPL1, ETS1, ETS2, EVI5, EWSR1, EXO1, EXOSC8, EXT1, EXTL3, EYA4,
EZH2, F2RL2, F3, FAM107B, FAM111A, FAM111B, FAM114A1, FAM120A, FAM13A, FAM13B, FAM167A, FAM168B, FAM3B, FAM53C, FANCA, FANCB, FANCD2, FANCE, FANCG, FANCI, FANCL, FARP1, FAT1, FBL, FBLN1,
FBLN5, FBN1, FBN2, FBXO34, FBXO5, FEN1, FERMT2, FGF5, FGFR1, FGFR4, FIBIN, FILIP1L, FIRRM, FKBP5, FKBP9, FLNB, FLRT3, FMNL2, FMNL3, FNBP1, FNDC3A, FNDC3B, FOS, FOSB, FOXF2,
FOXM1, FOXO3, FRMPD4, FRY, FSTL1, FUBP1, FUS, FUT8, FZD1, FZD2, FZD7, GAB2, GAL3ST3, GALC, GALM, GALNT15, GALNT18, GALNT2, GANAB, GARS1, GAS2L3, GBP1, GBP2, GCLM, GCNT1,
GEMIN4, GEN1, GFRA1, GGA2, GGH, GINS1, GINS2, GINS3, GINS4, GIT2, GJA1, GLCCI1, GLCE, GLG1, GLI3, GLRB, GLT8D2, GLYCTK, GMNN, GNA12, GNAQ, GNAT2, GNB1, GNG2, GOLGA4,
GOLGA8Q, GOLM1, GPC6, GPR161, GPR180, GPR68, GPRC5B, GPRC5D, GPSM2, GRHL1, GRIK4, GRK5, GRPR, GTF2I, GTSE1, GXYLT2, GYG2, H2AX, H2AZ1, H2AZ2, H3-3B, H3-7, H3C7, H6PD, HACD2,
HACD4, HACE1, HAS2, HASPIN, HAUS1, HAUS6, HAUS8, HDAC1, HEG1, HELB, HELLS, HEPH, HERC4, HERPUD1, HHEX, HHIPL1, HIC1, HIPK1, HIPK2, HJURP, HMGB1, HMGB2, HMGB3, HMGN2, HMMR,
HNMT, HNRNPA0, HNRNPA1, HNRNPC, HNRNPD, HNRNPF, HNRNPH1, HNRNPH3, HNRNPK, HNRNPM, HNRNPU, HNRNPUL1, HROB, HS3ST3A1, HS6ST1, HSD17B2, HSD17B6, HSFX3, HSP90B1, HSPA12A, HSPA2, HSPA5, HSPD1, HUWE1, HYOU1,
IARS1, IDH2, IFI16, IFIT1, IGF1R, IGF2BP1, IGF2BP2, IGFBP3, IGFBP5, IKZF4, IL11, IL12A, IL17D, IL1R1, IL6R, IL6ST, IL7R, ILF3, IMMT, INCENP, INO80, INPP5B, INSIG1, INTS7, INTU,
IPMK, IPO5, IQGAP3, IRAG1, IRF1, IRF2, IRS1, ITGA1, ITGA11, ITGA4, ITGA5, ITGA8, ITGAV, ITGB1, ITGB3, ITGB3BP, ITPKA, ITPRID2, ITSN1, ITSN2, IVNS1ABP, JADE1, JAK1, JAM3, JAZF1,
JDP2, JMJD1C, JPH2, JRK, KANK2, KAT6A, KAT6B, KBTBD6, KCNE4, KCTD20, KDELR2, KDM2A, KDM2B, KDM4A, KDM5B, KHNYN, KHSRP, KIAA0513, KIAA0586, KIF11, KIF14, KIF15, KIF18A, KIF18B, KIF20A,
KIF20B, KIF22, KIF23, KIF24, KIF2C, KIF3C, KIF4A, KIF5B, KIFC1, KIRREL1, KLF12, KLF13, KLF17, KLF7, KLHL13, KLHL28, KLHL29, KLHL5, KMT2A, KMT2C, KMT2E, KMT5A, KNL1, KNSTRN, KNTC1,
KPNA2, KPNA6, KPNB1, KRIT1, KRTAP11-1, KSR1, L3HYPDH, LAMB1, LAMC1, LARP1, LARS1, LATS2, LBR, LCORL, LDAF1, LDB3, LDHA, LDLR, LHFPL2, LHFPL6, LIFR, LIMA1, LIN54, LIN9, LMAN1,
LMBR1, LMNB1, LMNB2, LMO4, LMOD1, LOC102724560, LONP1, LOX, LOXL1, LOXL2, LOXL3, LPAR1, LPGAT1, LPIN1, LPP, LRCH1, LRIG1, LRIG3, LRP8, LRR1, LRRC17, LRRC59, LRRFIP1, LRRK2, LSAMP,
LSM11, LTBP1, MACF1, MAD2L1, MAMDC2, MAML1, MAMSTR, MAN1A1, MAN2A1, MAN2A2, MANEA, MAP3K20, MAP3K5, MAP3K8, MAP4, MAP4K3, MAPK1IP1L, MAPRE2, MARCKS, MARK3, MARS1, MASP1, MASTL, MAT2A, MATN2,
MATN3, MAZ, MB21D2, MBOAT1, MBTPS1, MCAM, MCM10, MCM3, MCM4, MCM5, MCM6, MCM7, MCMBP, MCU, MCUB, MDM4, MED13, MED14, MED17, MED8, MEGF9, MEI1, MEIS2, MELK, MEST,
MEX3A, MFSD2A, MGAT5, MGLL, MIA3, MICAL3, MIDEAS, MIS18A, MIS18BP1, MITF, MKI67, MKRN3, MMD, MMP12, MMS22L, MND1, MOB1A, MOCOS, MOGAT1, MOXD1, MPG, MPHOSPH6, MPHOSPH9, MPP4, MPZL1,
MRPS27, MSH2, MSRB3, MTCL1, MTCL2, MTF2, MTFR2, MTHFD1, MTHFD2, MTMR4, MTOR, MTSS2, MYADM, MYBL2, MYCBP2, MYH10, MYH9, MYLK, MYO10, MYO19, MYO1B, MYO1E, MYPN, MZT1, NARS1,
NASP, NAT10, NAV1, NAV2, NBPF1, NBPF14, NBPF3, NBPF8, NCAPD2, NCAPD3, NCAPG, NCAPG2, NCAPH, NCBP1, NCEH1, NCK1, NCKAP5, NCOA3, NCOA5, NCOA6, NDC1, NDC80, NDE1, NDST1, NEDD4,
NEDD4L, NEDD9, NEIL3, NEK2, NEMP1, NES, NEURL1B, NF1, NFE2L2, NFE2L3, NFKB1, NFKBIZ, NGF, NHSL1, NHSL3, NIBAN1, NID1, NID2, NIPBL, NNAT, NNMT, NOTCH2, NPAT, NPRL3, NPTX1,
NPY4R2, NRP1, NRP2, NSD1, NSD2, NSD3, NSMAF, NTF3, NTN4, NUAK2, NUCB2, NUCKS1, NUDT1, NUDT15, NUDT16, NUDT19, NUF2, NUP153, NUP160, NUP62, NUP98, NUPR1, NUSAP1, NXPE3, OAS3,
OGT, OIP5, OLFML2B, OLFML3, OLR1, OR1F1, OR56A1, ORC6, OSMR, OTUD1, OTUD3, OXCT1, OXTR, P4HA1, PABPC1, PABPC4, PACC1, PAG1, PAICS, PALLD, PALM2AKAP2, PANK3, PANX1, PAPOLA, PARP1,
PARP14, PARP8, PARPBP, PARVA, PATL1, PAXIP1, PBK, PBRM1, PCBP2, PCDH18, PCDHB11, PCDHB16, PCDHGA10, PCDHGA11, PCDHGB6, PCDHGB7, PCK2, PCLAF, PDE4D, PDE5A, PDE7B, PDGFRA, PDGFRB, PDGFRL, PDIA3,
PDIA4, PDIA5, PDIA6, PDLIM3, PDZRN3, PEA15, PEAR1, PEDS1, PEG10, PELI2, PFAS, PFKP, PGAM4, PGM3, PHF19, PHF2, PHF8, PHGDH, PHTF1, PHTF2, PIF1, PIK3CB, PIKFYVE, PIMREG, PIP5K1A,
PITPNB, PKDCC, PKMYT1, PKN2, PKN3, PKP3, PKP4, PLAT, PLAU, PLD5, PLEKHA1, PLEKHA2, PLEKHM3, PLK1, PLK4, PLPP3, PLPP6, PLPPR4, PLSCR1, PLXNA1, PLXND1, PM20D1, PM20D2, PMEPA1, PNMA8A,
POC1A, POFUT1, POGLUT3, POLA1, POLD1, POLD3, POLE, POLE2, POLK, POLR1A, POLR1E, PPP1CC, PPP1R3B, PPP4R1, PPT1, PRC1, PRDM15, PRDM8, PRDX3, PRICKLE1, PRIM1, PRIM2, PRIMPOL, PRKAA1, PRKAA2,
PRKCA, PRKCE, PRKCG, PRKD3, PRKDC, PRKG1, PRKG2, PROSER1, PRPF8, PRPS1L1, PRR11, PRRC1, PRRC2A, PRSS51, PSAT1, PSD3, PSIP1, PSMC3IP, PSMD11, PSRC1, PTBP1, PTBP3, PTCH1, PTER, PTGER2,
PTGS1, PTK2, PTMA, PTPN1, PTPN11, PTPN13, PTPN14, PTPN21, PTPN9, PTPRF, PTPRG, PTPRJ, PTPRQ, PTTG1, PTTG1IP, PTX3, PUDP, PVR, PVRIG, PWP1, PWWP2A, PXDN, PXK, PXMP2, PYDC1,
QKI, QPRT, QSER1, QSOX1, QSOX2, R3HDM1, RAB11FIP1, RAB23, RAB27A, RAB30, RAB33B, RAB3D, RAB8B, RABGGTB, RABL3, RACGAP1, RAD21, RAD23B, RAD50, RAD51, RAD51AP1, RAD51D, RAD54B, RAD54L, RAI1,
RALGPS2, RANBP9, RAPGEF1, RAPGEF2, RAPH1, RASAL2, RASSF2, RBBP7, RBFOX2, RBL1, RBM12, RBM14-RBM4, RBM3, RBM4, RBMS1, RBMX, RBPJ, RCC1, RCHY1, RCN1, RECK, RECQL4, REXO5, RFC3, RFTN2,
RFWD3, RFX5, RHOBTB1, RHOBTB2, RHOBTB3, RHOT1, RIBC2, RIPPLY3, RNASE12, RNASE3, RNASEH2A, RNF157, RNF168, RNF182, RNF24, RNF26, RNF38, RNF4, RNF41, ROBO1, ROCK2, RORA, RPL22L1, RPL3, RPL39L,
RPP14, RPS6KA2, RPSA2, RREB1, RRM1, RRM2, RRP1B, RSPO1, RTKN2, RTN4, RUFY2, RUMY2, RXFP4, S100A3, SACK1D, SACS, SAE1, SALL1, SAMD12, SAMD4A, SAMHD1, SAPCD2, SASH1, SASS6, SBF2,
SCAI, SCARA3, SCD, SCLT1, SCMH1, SCML1, SCN8A, SCN9A, SCUBE3, SDC1, SDC3, SEC23A, SEC24D, SEC63, SEH1L, SEL1L3, SEMA3A, SEMA3C, SEMA3D, SEMA4B, SENP7, SEPHS1, SERPINB1, SERPINB9, SERPINH1,
SETD2, SETD5, SF3B3, SFPQ, SFRP1, SGCD, SGCE, SGMS1, SGO1, SGO2, SH2D4A, SH2D6, SH3BP4, SH3D19, SH3PXD2A, SH3PXD2B, SH3RF3, SHANK2, SHCBP1, SHISA3, SHISAL1, SHMT1, SHMT2, SHROOM2, SIK3,
SIN3A, SIPA1L2, SIX1, SKA1, SKA2, SKA3, SLC10A6, SLC1A4, SLC1A5, SLC20A2, SLC25A13, SLC25A15, SLC25A24, SLC25A25, SLC25A40, SLC25A6, SLC2A1, SLC2A10, SLC31A1, SLC37A3, SLC38A1, SLC38A4, SLC39A14, SLC39A6, SLC3A2,
SLC43A3, SLC44A1, SLC4A4, SLC6A9, SLC7A1, SLC7A11, SLC7A2, SLC7A5, SLC7A6, SLC8A1, SLC9D1, SLFN11, SLIT2, SLITRK5, SLN, SLTM, SMAD3, SMARCA2, SMARCC1, SMARCD1, SMC1A, SMC3, SMC4, SMC5, SMC6,
SMCHD1, SMCR8, SMIM29, SMIM44, SNCAIP, SNRNP200, SNTB1, SNTB2, SNX29, SNX9, SOAT1, SOCS4, SOD2, SORD, SORT1, SOS1, SOX6, SP140L, SPAG5, SPARC, SPATA13, SPATA6, SPC24, SPC25, SPECC1L,
SPIN4, SPRN, SPTBN1, SRF, SRPX, SRSF1, SRSF2, SRSF3, SRSF7, SSRP1, ST3GAL1, STAMBPL1, STARD13, STARD4, STARD8, STAT5B, STC2, STIL, STK17B, STK32B, STK39, STMN1, STRN, STT3A, SULF1,
SUN1, SUN2, SUPT16H, SURF4, SUSD1, SUV39H1, SVEP1, SYNE2, SYNE3, SYNGAP1, SYNPO2, SYNPO2L, SYTL2, SZRD1, TACC3, TAF5L, TAF9, TAGLN, TAGLN2, TANC2, TANK, TAOK3, TAPBP, TARS1, TBC1D2B,
TBL1X, TCAF1, TCF12, TCF19, TCF21, TCF7L1, TCTN2, TDO2, TEDC2, TEK, TENM4, TENT5B, TET2, TET3, TEX261, TFCP2, TFDP1, TFPI, TFRC, TGFBR1, TGFBR3, TGOLN2, THBS1, THEMIS2, THG1L,
THSD4, TICRR, TIMELESS, TIMP2, TIPE1, TK1, TLCD4, TLK2, TLN1, TLN2, TMED4, TMED7-TICAM2, TMEFF2, TMEM106C, TMEM119, TMEM130, TMEM164, TMEM18, TMEM237, TMEM245, TMEM51, TMEM65, TMEM71, TMEM97, TMEM98,
TMOD3, TMPO, TMSB15B, TMTC1, TMX1, TMX3, TNFAIP2, TNFRSF11B, TNFRSF19, TNNC1, TNPO3, TNRC18, TNRC6A, TNS1, TNS3, TOB2, TOM1L1, TOP2A, TOP2B, TOPBP1, TOX, TP53I11, TP53INP2, TPGS2, TPM4,
TPR, TPST1, TPT1, TPX2, TRA2B, TRABD2A, TRAF5, TRAIP, TRAK2, TRAM2, TRERF1, TRHDE, TRIB3, TRIM14, TRIM16, TRIM2, TRIM33, TRIM37, TRIM5, TRIM59, TRIM6-TRIM34, TRIM65, TRIO, TRIP13, TRMT10A,
TRMT9B, TROAP, TRPA1, TRPC6, TRRAP, TSC22D2, TSHZ3, TSPAN14, TSR1, TTBK2, TTC28, TTC39B, TTK, TTLL11, TTYH3, TUBA1A, TUBA1B, TUBA1C, TUBB, TUBB4B, TUBB6, TUBE1, TUBGCP3, TUBGCP4, TUFT1,
TULP3, TWSG1, TXLNA, TXNDC5, TXNRD1, TYMS, TYW3, U2AF1, UBA6, UBE2C, UBE2H, UBE2S, UBE2T, UBE3C, UBE4B, UBN1, UCHL5, UCK2, UGCG, UGDH, UGGT1, UHRF1, URB2, USP1, USP13,
USP22, USP24, USP28, USP32, USP34, USP44, USP46, USP53, USP54, USP6NL, UST, UXT, VANGL1, VASH2, VAT1L, VCL, VEGFA, VEPH1, VKORC1L1, VLDLR, VPS13B, VRK1, VSTM5, WARS1, WDFY1,
WDFY3, WDHD1, WDR1, WDR17, WDR36, WDR4, WDR5, WDR62, WDR76, WFDC1, WIPF1, WNK1, WNT2, WNT5A, WWC1, WWC2, XPO1, XPO6, XPO7, XPOT, XRCC2, XXYLT1, XYLT1, XYLT2, YARS1,
YEATS2, YTHDC2, ZBED1, ZBED3, ZBED4, ZBTB34, ZBTB38, ZBTB39, ZBTB4, ZC3H12C, ZC3H4, ZC3H7B, ZCCHC24, ZDHHC2, ZDHHC7, ZEB1, ZEB2, ZFAND3, ZFAND5, ZFHX4, ZFP36L1, ZFP64, ZFP91, ZFPM2, ZFX,
ZGRF1, ZHX2, ZHX3, ZIC3, ZKSCAN8, ZMYM4, ZNF106, ZNF202, ZNF207, ZNF236, ZNF260, ZNF277, ZNF286A, ZNF300, ZNF367, ZNF384, ZNF407, ZNF496, ZNF521, ZNF532, ZNF609, ZNF618, ZNF655, ZNF710, ZRANB1,
ZSWIM4, ZSWIM6, ZWILCH, ZWINT, ZZZ3

Study: GSE189789
